Organism: Homo sapiens
Source: Enrichr library Proteomics Drug Atlas 2023
Set type: proteins whose abundance changes after treatment with a compound
Resource: https://www.nature.com/articles/s41587-022-01539-0

Up-regulated or higher (149):
MAGEB1, ERVMER34-1, RELCH, RPGR, PARP16, ZNF536, CENPT, SLC43A3, STK40, BAIAP2, MRPS24, DOCK11, NOVA2, NDFIP2, UBXN2A, SUSD2, PAFAH1B2, FBXO41, HPSE, MED10, SORT1, HEXD, HMOX1, MYO15B, RXRG,
ANKRD10, MNT, UTP23, CNTLN, AASDH, BMP8A, TRAK2, DCLRE1A, SGMS2, GPATCH3, NEIL3, LRRC7, ZFP30, FBXO21, FBXL15, UBE2G1, PLEKHA7, HELB, CDKN3, PHLPP2, NLGN2, TTLL5, GAS2L3, COL6A2, COL17A1,
EYS, ATXN1L, TFAP2A, SIRT7, TTLL4, AZGP1, PIP5K1A, BMP4, SIKE1, H3C1, TTC17, ZNF485, ARHGDIB, KDM4D, XTBD1, ARHGEF3, ASTE1, ANKRD40, SERBP1, RBBP8, FLYWCH1, CTNND2, ATMIN, N4BP3, NAV2,
GABPB2, CRIM1, COL6A3, TXNDC16, RAD54L, TGFBR1, PPP2R3A, GTF2IRD1, TYW1, UTP14C, TTC39A, TSR2, EID2, FICD, CABLES2, S100A3, SNAP91, JMJD4, SLC35A5, PML, RNF138, FAM241B, NEDD4, B2M, GINS3,
CMPK2, BMPR1A, TRAF3IP2, NARF, TRPM7, FJX1, EPB41L5, ZNF724, ZNF618, JAG2, RCBTB1, DUS4L, TTPA, SLC2A13, MKX, GPAT4, ADM, LIX1L, ZNF320, IREB2, IFT22, ADAM22, PCSK9, IFIT1, TTN,
ZNF584, SEMA6B, GRK5, RP9, SLC27A3, SERPINE1, NCKAP5L, KLHL18, ABHD17C, SGO1, MTFR2, DEPDC1, PHLPP1, DNAAF2, OGFOD2, F3, SLC6A8, ZNF624, GPR161, NFIB, KCTD17, NSUN3, BAHCC1, DAPK2

Down-regulated or lower (146):
BOLA1, ABHD4, CISD2, CEP85L, COL1A1, BRD8, USP27X, TMC4, RUSC2, FN1, MANEA, CPN1, COL14A1, ABCA12, NTSR1, LMAN2, CA8, ATXN1, VCF1, ABRACL, CEP44, TMEM161A, BACE2, GALNT3, FAAH,
ADIRF, CLGN, TSPYL2, SYTL2, NLRC3, CASP10, LASP1, PRMT6, HBA1, DNASE1L1, FAM234B, ABLIM2, ZNF839, GPAA1, ADSS1, FBXL16, SDHAF4, ZNF579, TC2N, FAM185A, ZNF524, SLC25A28, KLHL20, AGAP2, AGTPBP1,
TMUB2, FGB, PGGHG, GTF2A1, EIF3C, CDC26, ACTBL2, PTTG1IP, CCDC167, ERCC6, DBNL, SARDH, GGT7, SLC66A2, SERPINB8, FAM8A1, SCARB1, GATC, IKZF5, TMC5, TPM3, PIGX, MINDY4, USP48, NHLRC3,
BACH1, SPCS1, REPS2, PIP4P2, MCTP2, HNRNPU, DAP, SLC44A2, CERCAM, MTF1, CNIH4, AZI2, ISOC2, TFCP2L1, ANO8, TMOD2, PPP2R2D, MT1F, CENPO, PLEKHJ1, NENF, MROH6, RUFY3, PLEKHN1, TPGS2,
CES3, MEX3C, LOXL2, BCLAF3, TMSB10, CISD1, ONECUT2, SELENOW, PDGFRL, COL7A1, AASS, MT2A, AMDHD1, MAP3K9, CLCN3, TGFB1I1, GNB1, VWA5B2, WHR1, FTH1, ZNF22, PLEK, FSIP2, U2AF1, MYO15A,
CCDC9B, NDOR1, DHTKD1, NUCB2, MKNK2, HNRNPC, USP43, AGPAT4, IGSF8, ADCK1, USP19, FGFBP1, ACAP3, NDFIP1, LYPD3, ZNF518B, ABHD14A, SLC30A7, RNF220, MRPS18C, UBAP1

Gene list: Fenoldopam
